BRD-A22783572_-666_MCF7_24.0_h_10.0_um
Homo sapiens, Harmonizome dataset LINCS L1000 CMAP Signatures of Differentially Expressed Genes for Small Molecules

Set type: small molecule perturbation
Association: gene-small molecule associations by differential expression of gene following small molecule perturbation
Measurement: gene expression by L1000 assay

Increased expression (78):
- PTPRE (protein tyrosine phosphatase receptor type E)
- H2BC8 (H2B clustered histone 8)
- DHRS3 (dehydrogenase/reductase 3)
- EPHA2 (EPH receptor A2)
- PTX3 (pentraxin 3)
- LCN2 (lipocalin 2)
- TBC1D8 (TBC1 domain family member 8)
- ZYX (zyxin)
- NPTX2 (neuronal pentraxin 2)
- MS4A3 (membrane spanning 4-domains A3)
- TNFRSF21 (TNF receptor superfamily member 21)
- ASNS (asparagine synthetase (glutamine-hydrolyzing))
- ANXA3 (annexin A3)
- DDIT4 (DNA damage inducible transcript 4)
- RAP1GAP (RAP1 GTPase activating protein)
- CHAC1 (ChaC glutathione specific gamma-glutamylcyclotransferase 1)
- TGFBI (transforming growth factor beta induced)
- GABRE (gamma-aminobutyric acid type A receptor subunit epsilon)
- TUBB2A (tubulin beta 2A class IIa)
- CAV1 (caveolin 1)
- FLNA (filamin A)
- NT5E (5'-nucleotidase ecto)
- EREG (epiregulin)
- SLC7A11 (solute carrier family 7 member 11)
- TGFA (transforming growth factor alpha)
- GADD45A (growth arrest and DNA damage inducible alpha)
- DAXX (death domain associated protein)
- ABCC3 (ATP binding cassette subfamily C member 3)
- MAGEA3 (MAGE family member A3)
- CDC42EP3 (CDC42 effector protein 3)
- DUSP4 (dual specificity phosphatase 4)
- LAMC2 (laminin subunit gamma 2)
- ELANE (elastase, neutrophil expressed)
- KLF6 (KLF transcription factor 6)
- JAG1 (jagged canonical Notch ligand 1)
- KLK10 (kallikrein related peptidase 10)
- MBTPS1 (membrane bound transcription factor peptidase, site 1)
- CAV2 (caveolin 2)
- RTN2 (reticulon 2)
- ATF3 (activating transcription factor 3)
- VAT1 (vesicle amine transport 1)
- S100A12 (S100 calcium binding protein A12)
- PSAT1 (phosphoserine aminotransferase 1)
- LAMB3 (laminin subunit beta 3)
- CAPN2 (calpain 2)
- OSBPL3 (oxysterol binding protein like 3)
- CYP3A5 (cytochrome P450 family 3 subfamily A member 5)
- NNMT (nicotinamide N-methyltransferase)
- TMEM158 (transmembrane protein 158)
- DLGAP4 (DLG associated protein 4)
- GRB10 (growth factor receptor bound protein 10)
- RPS6KA2 (ribosomal protein S6 kinase A2)
- AOPEP (aminopeptidase O (putative))
- LGALS4 (galectin 4)
- MAP1LC3B (microtubule associated protein 1 light chain 3 beta)
- VEGFA (vascular endothelial growth factor A)
- IFRD1 (interferon related developmental regulator 1)
- RNF19B (ring finger protein 19B)
- CCN2 (cellular communication network factor 2)
- EGR1 (early growth response 1)
- DEFA4 (defensin alpha 4)
- SMAD3 (SMAD family member 3)
- F13A1 (coagulation factor XIII A chain)
- 1060P11.3
- TPM1 (tropomyosin 1)
- INHBB (inhibin subunit beta B)
- CLC (Charcot-Leyden crystal galectin)
- MAP1B (microtubule associated protein 1B)
- S100P (S100 calcium binding protein P)
- CDC42BPB (CDC42 binding protein kinase beta)
- DPYSL3 (dihydropyrimidinase like 3)
- GARS1 (glycyl-tRNA synthetase 1)
- ACSL1 (acyl-CoA synthetase long chain family member 1)
- CLIC4 (CLIC family member 4)
- S100A9 (S100 calcium binding protein A9)
- HMOX1 (heme oxygenase 1)
- ANXA1 (annexin A1)
- STAR (steroidogenic acute regulatory protein)

Decreased expression (70):
NME4, ID2, ERG28, LRIG1, GINS1, EED, UBE2A, RAB31, FEN1, STAT1, HEBP1, GATA3, RFC2, CFB, TOPBP1, UBE2C, HILPDA, SRSF7, NET1, UBR7, ALG8, CDK1, MCM2, ABLIM1, C1S,
IFITM1, HES1, TFF3, SLC29A1, HLF, QDPR, B3GNT1, SUB1, DDX17, TFPI2, PCNA, CHEK2, SNRNP25, C3, MINDY1, NCK1, C2CD5, XRCC5, TOP2A, GPC3, PRKCD, DCPH1, CYB5A, H4C3, GSTM3,
RNASE4, IMP3, ESR1, LGALS3BP, SLC25A36, RFC5, ISOC1, RAD51AP1, CCND1, TOMM70, SMC2, UCP2, DTL, CDCA4, AKR7A2, IGL, DCXR, SRSF1, MGP, TMEM109
